Organism: Homo sapiens
Source: Harmonizome dataset CMAP Signatures of Differentially Expressed Genes for Small Molecules
Set type: small molecule perturbation
Association: gene-small molecule associations by differential expression of gene following small molecule perturbation
Measurement: gene expression by microarray

Increased expression (99):
- ABHD6 (abhydrolase domain containing 6, acylglycerol lipase)
- ADTRP (androgen dependent TFPI regulating protein)
- AKR1C2 (aldo-keto reductase family 1 member C2)
- ANKRD2 (ankyrin repeat domain 2)
- AQP3 (aquaporin 3 (Gill blood group))
- ARHGAP45 (Rho GTPase activating protein 45)
- ARTN (artemin)
- BAHCC1 (BAH domain and coiled-coil containing 1)
- BAZ2A (bromodomain adjacent to zinc finger domain 2A)
- BMP2K (BMP2 inducible kinase)
- BTN2A2 (butyrophilin subfamily 2 member A2)
- C1QTNF3 (C1q and TNF related 3)
- CALCOCO1 (calcium binding and coiled-coil domain 1)
- CAMK1 (calcium/calmodulin dependent protein kinase I)
- CD6 (CD6 molecule)
- CD83 (CD83 molecule)
- CDC25A (cell division cycle 25A)
- CDC42EP2 (CDC42 effector protein 2)
- CHST5 (carbohydrate sulfotransferase 5)
- CHST8 (carbohydrate sulfotransferase 8)
- CNKSR1 (connector enhancer of kinase suppressor of Ras 1)
- CTNNBIP1 (catenin beta interacting protein 1)
- CYP1A1 (cytochrome P450 family 1 subfamily A member 1)
- CYP1B1 (cytochrome P450 family 1 subfamily B member 1)
- DGKQ (diacylglycerol kinase theta)
- DIO2 (iodothyronine deiodinase 2)
- DMPK (DM1 protein kinase)
- EPHB2 (EPH receptor B2)
- ERCC2 (ERCC excision repair 2, TFIIH core complex helicase subunit)
- EZH1 (enhancer of zeste 1 polycomb repressive complex 2 subunit)
- F8 (coagulation factor VIII)
- FAAH (fatty acid amide hydrolase)
- FGFR2 (fibroblast growth factor receptor 2)
- GATA2 (GATA binding protein 2)
- GRB10 (growth factor receptor bound protein 10)
- GSTA3 (glutathione S-transferase alpha 3)
- HAUS5 (HAUS augmin like complex subunit 5)
- HCFC1 (host cell factor C1)
- HDAC4 (histone deacetylase 4)
- IL2RG (interleukin 2 receptor subunit gamma)
- IL4R (interleukin 4 receptor)
- INHBA (inhibin subunit beta A)
- IRF2BP1 (interferon regulatory factor 2 binding protein 1)
- ITPR1 (inositol 1,4,5-trisphosphate receptor type 1)
- KDM6A (lysine demethylase 6A)
- KLF9 (KLF transcription factor 9)
- KRT8 (keratin 8)
- LMNA (lamin A/C)
- LOC399491
- LRRC37A3 (leucine rich repeat containing 37 member A3)
- MAPK11 (mitogen-activated protein kinase 11)
- MAPK8 (mitogen-activated protein kinase 8)
- MBNL2 (muscleblind like splicing regulator 2)
- MBOAT7 (membrane bound acylglycerophosphatidylinositol O-acyltransferase MBOAT7)
- METTL25B (methyltransferase like 25B)
- MIA2 (MIA SH3 domain ER export factor 2)
- MUC2 (mucin 2, oligomeric mucus/gel-forming)
- MUL1 (mitochondrial E3 ubiquitin protein ligase 1)
- MVB12B (multivesicular body subunit 12B)
- MYCL (MYCL proto-oncogene, bHLH transcription factor)
- MYL4 (myosin light chain 4)
- NDE1 (nudE neurodevelopment protein 1)
- NDRG2 (NDRG family member 2)
- NDUFB7 (NADH:ubiquinone oxidoreductase subunit B7)
- NFKBIB (NFKB inhibitor beta)
- OVGP1 (oviductal glycoprotein 1)
- PAPPA2 (pappalysin 2)
- PDGFB (platelet derived growth factor subunit B)
- PHF20L1 (PHD finger protein 20 like 1)
- PLCB1 (phospholipase C beta 1)
- PLCD1 (phospholipase C delta 1)
- PODNL1 (podocan like 1)
- PPIL2 (peptidylprolyl isomerase like 2)
- PVT1 (Pvt1 oncogene)
- RAB3IL1 (RAB3A interacting protein like 1)
- RBKS (ribokinase)
- RGSL1 (regulator of G protein signaling like 1)
- RIPOR1 (RHO family interacting cell polarization regulator 1)
- RTL10 (retrotransposon Gag like 10)
- SCAPER (S-phase cyclin A associated protein in the ER)
- SFI1 (SFI1 centrin binding protein)
- SH2B1 (SH2B adaptor protein 1)
- SLC1A7 (solute carrier family 1 member 7)
- SLC26A6 (solute carrier family 26 member 6)
- SLC8B1 (solute carrier family 8 member B1)
- SLN (sarcolipin)
- SMURF1 (SMAD specific E3 ubiquitin protein ligase 1)
- SOS2 (SOS Ras/Rho guanine nucleotide exchange factor 2)
- SOX12 (SRY-box transcription factor 12)
- TCF20 (transcription factor 20)
- TUBGCP2 (tubulin gamma complex component 2)
- USB1 (U6 snRNA biogenesis phosphodiesterase 1)
- VIPR2 (vasoactive intestinal peptide receptor 2)
- VPS13D (vacuolar protein sorting 13 homolog D)
- WDR19 (WD repeat domain 19)
- WWP2 (WW domain containing E3 ubiquitin protein ligase 2)
- ZBTB14 (zinc finger and BTB domain containing 14)
- ZNF287 (zinc finger protein 287)
- ZNF747 (zinc finger protein 747)

Decreased expression (99):
- ABHD17B (abhydrolase domain containing 17B, depalmitoylase)
- AHDC1 (AT-hook DNA binding motif containing 1)
- AKR1C3 (aldo-keto reductase family 1 member C3)
- ALG12 (ALG12 alpha-1,6-mannosyltransferase)
- ALKBH4 (alkB homolog 4, lysine demethylase)
- AP1S1 (adaptor related protein complex 1 subunit sigma 1)
- ARHGAP10 (Rho GTPase activating protein 10)
- ASH1L (ASH1 like histone lysine methyltransferase)
- BPNT2 (3'(2'), 5'-bisphosphate nucleotidase 2)
- C21orf91 (chromosome 21 open reading frame 91)
- CASD1 (CAS1 domain sialic acid O acetyltransferase 1)
- CCDC186 (coiled-coil domain containing 186)
- CCDC85C (coiled-coil domain containing 85C)
- CISH (cytokine inducible SH2 containing protein)
- CKB (creatine kinase B)
- CPSF4 (cleavage and polyadenylation specific factor 4)
- CROT (carnitine O-octanoyltransferase)
- CSNK2A2 (casein kinase 2 alpha 2)
- DCK (deoxycytidine kinase)
- DDX31 (DEAD-box helicase 31)
- DEAF1 (DEAF1 transcription factor)
- DECR2 (2,4-dienoyl-CoA reductase 2)
- DENND1A (DENN domain containing 1A)
- DNM1 (dynamin 1)
- ECHDC2 (enoyl-CoA hydratase domain containing 2)
- ECSIT (ECSIT signaling integrator)
- ELOVL4 (ELOVL fatty acid elongase 4)
- ENTPD7 (ectonucleoside triphosphate diphosphohydrolase 7)
- EXOC5 (exocyst complex component 5)
- FBXL15 (F-box and leucine rich repeat protein 15)
- GAREM1 (GRB2 associated regulator of MAPK1 subtype 1)
- GJA1 (gap junction protein alpha 1)
- GPRASP1 (G protein-coupled receptor associated sorting protein 1)
- GTPBP2 (GTP binding protein 2)
- HEATR3 (HEAT repeat containing 3)
- HOXC11 (homeobox C11)
- HP1BP3 (heterochromatin protein 1 binding protein 3)
- IPO8 (importin 8)
- KRT13 (keratin 13)
- LHPP (phospholysine phosphohistidine inorganic pyrophosphate phosphatase)
- LRRC49 (leucine rich repeat containing 49)
- MACO1 (macoilin 1)
- MED24 (mediator complex subunit 24)
- MINDY3 (MINDY lysine 48 deubiquitinase 3)
- MOCS3 (molybdenum cofactor synthesis 3)
- MRPL2 (mitochondrial ribosomal protein L2)
- MXRA7 (matrix remodeling associated 7)
- NABP2 (nucleic acid binding protein 2)
- NHLRC2 (NHL repeat containing 2)
- NME6 (NME/NM23 nucleoside diphosphate kinase 6)
- NPY5R (neuropeptide Y receptor Y5)
- NRSN2 (neurensin 2)
- ORAI3 (ORAI calcium release-activated calcium modulator 3)
- PACSIN3 (protein kinase C and casein kinase substrate in neurons 3)
- PARD6A (par-6 family cell polarity regulator alpha)
- PARG (poly(ADP-ribose) glycohydrolase)
- PDZRN3 (PDZ domain containing ring finger 3)
- PER3 (period circadian regulator 3)
- PILRB (paired immunoglobin like type 2 receptor beta)
- PIN1 (peptidylprolyl cis/trans isomerase, NIMA-interacting 1)
- PLAC8 (placenta associated 8)
- PLD2 (phospholipase D2)
- PNKP (polynucleotide kinase 3'-phosphatase)
- PRKAB2 (protein kinase AMP-activated non-catalytic subunit beta 2)
- PROCR (protein C receptor)
- QDPR (quinoid dihydropteridine reductase)
- RAB23 (RAB23, member RAS oncogene family)
- RAB8B (RAB8B, member RAS oncogene family)
- RANBP17 (RAN binding protein 17)
- RBM41 (RNA binding motif protein 41)
- RHBDF2 (rhomboid 5 homolog 2)
- RHPN1-AS1 (RHPN1 antisense RNA 1)
- RWDD3 (RWD domain containing 3)
- SCD5 (stearoyl-CoA desaturase 5)
- SGK1 (serum/glucocorticoid regulated kinase 1)
- SLC25A23 (solute carrier family 25 member 23)
- SLC36A1 (solute carrier family 36 member 1)
- SLC37A1 (solute carrier family 37 member 1)
- SMARCAL1 (SNF2 related chromatin remodeling annealing helicase 1)
- STBD1 (starch binding domain 1)
- SUPT3H (SPT3 homolog, SAGA and STAGA complex component)
- TCTN1 (tectonic family member 1)
- TESK2 (testis associated actin remodelling kinase 2)
- TMA16 (translation machinery associated 16 homolog)
- TRABD (TraB domain containing)
- TRAPPC13 (trafficking protein particle complex subunit 13)
- TRAPPC14 (trafficking protein particle complex subunit 14)
- TRIM25 (tripartite motif containing 25)
- TRMT2A (tRNA methyltransferase 2A)
- TSPAN1 (tetraspanin 1)
- TSSC4 (tumor suppressing subtransferable candidate 4)
- UFSP2 (UFM1 specific peptidase 2)
- VPS33A (VPS33A core subunit of CORVET and HOPS complexes)
- VPS39 (VPS39 subunit of HOPS complex)
- WDR4 (WDR4 tRNA N7-guanosine methyltransferase non-catalytic subunit)
- XPC (XPC complex subunit, DNA damage recognition and repair factor)
- ZKSCAN4 (zinc finger with KRAB and SCAN domains 4)
- ZNF266 (zinc finger protein 266)
- ZNF586 (zinc finger protein 586)

Gene list: indometacin-7409
